PXDNL
Homo sapiens, CM4AI KOLF21J CRISPRi Gene Perturbation Atlas, Harmonizome

Up-regulated genes (194):
ABCG5, ADA, ADRB2, AGXT2, ALDH8A1, ALOX15, ALOXE3, ALX1, AMER2, AMN1, ANKRD34A, ANKRD62, AOC1, AOC3, APOL6, ASCL1, ASIC3, ASIC4, AWAT1, AWAT2, BPIFC, C1QL2, C20orf144, CABS1, CAMK1G,
CAMK2A, CASQ1, CCDC70, CCN5, CD33, CD5, CD6, CDK12, CDKN2B, CELF6, CENPK, CFAP47, CFAP99, CIBAR2, CMTM2, CRPPA, CYP2C19, CYS1, DHH, DHRSX, DIMT1, DLK2, DNAAF6, DRC1, DRD5,
DSG3, DUSP1, ENTPD3, EPGN, EPHA3, ERMN, ERVV-2, ETS1, FAM167B, FAM3D, FAM90A12, FGFBP1, FRK, FST, GABRR3, GATA5, GBX2, GLYATL3, GOLGA8R, GRAP2, H2BC3, H2BK1, HAL, HLF, HNF4A,
HNRNPDL, IL40, ILDR2, IP6K3, IRX4, ITPKA, KCNT1, KIZ, KLHL33, LCN15, LDHC, LGALS9, LGSN, LMX1A, LPAR5, LPXN, LRRC3, LRRN4, LTV1, LYL1, LYPD6, MAN2B2, MAP3K7CL, MCEMP1, MEP1B,
MINDY4B, MKRN3, MORC4, MPHOSPH9, MRPL18, MUC22, NDST4, NEK6, NOTCH2NLR, NPPB, NR1I3, NRGN, NXF3, OC90, OGDHL, OR14A2, OR3A1, OR52A5, OXER1, P2RX2, PABPC1L2A, PCDHAC2, PDYN, PECAM1, PFKFB1,
PGLYRP2, PI16, PLA2G4D, PLCD4, PLN, PNPLA1, PRDM1, PRELP, PROP1, PRSS53, PSMA8, PTGIR, R3HDML, RASSF2, RBP4, RGPD4, RHOJ, RIN1, RIPK3, RSPH10B, S100A2, SCG2, SDHAF3, SEPTIN14, SERPINA10,
SERPINE1, SH2D7, SLC25A31, SLC2A5, SLC46A2, SLC5A9, SMYD1, SOSTDC1, SOX18, SP140L, SPAAR, SPATA31H1, SPDYE6, SPMIP1, STPG3, STRIT1, SVOP, TAS2R10, TAS2R46, TBC1D3L, TBXT, TCERG1L, TEX35, TMEM125, TMPRSS15,
TNIP1, TOMM20L, TRIM15, TRIM68, TSHZ1, UGT1A9, UQCRH, VMO1, VWA3B, WDFY4, WDR45B, WNT9B, XKR9, XPO5, YIPF7, ZCCHC12, ZIC4, ZNF587B, ZSCAN5B
